Miglitol
Homo sapiens, Enrichr library LINCS L1000 Chem Pert Consensus Sigs

Set type: genes differentially expressed after treatment with a drug or compound
Resource: https://maayanlab.cloud/sigcom-lincs/#/Download

Up-regulated or higher (246):
A2M, AADAC, ABLIM1, ACAT2, ACTL6A, ADH1B, AK4, ALDH3B2, ALDH5A1, ALDOB, ANK2, ANO1, ARG1, ATP6V1C1, AZIN1, BBOX1, BHLHE41, BPI, C1R, C1S, C3, C7, CADPS2, CALB1, CARHSP1,
CBX7, CCL21, CCL4, CCL5, CCN2, CCND2, CD27, CDC45, CEACAM1, CEACAM5, CELSR2, CHAC1, CIAO3, CLC, CLDN10, CLEC11A, CLU, CNN1, COL14A1, COL6A3, CORO1A, CPE, CPOX, CPT1A, CRABP2,
CRISPLD2, CSF2RB, CSRP2, CST7, CXCL1, CXCL12, CXCL8, CYP1B1, CYP2E1, CYP4A11, DACH1, DAXX, DCN, DEFA4, DEFB1, DIP2C, DIPK1A, DLD, DPEP1, DPYSL3, EBP, ECM1, EFHD1, ELF3, EMP2,
ENOPH1, EPHB2, ERG, ESR1, EXOSC8, F2R, FABP4, FAM171A1, FAM3C, FCGR3B, FCN1, FGFR2, FMO1, FPGS, FXYD6, G0S2, GABRP, GAD1, GBP1, GCA, GEM, GGH, GIMAP4, GINS2, GLDC,
GLI2, GNG4, GOLT1B, GPR171, GPRC5B, GREM1, GRIA2, GSTA1, GTPBP8, GYG1, GZMA, GZMK, HBD, HMGA1, HMGCS1, HMGCS2, HOMER1, HOPX, HPRT1, HSD11B1, HSPA2, HTR2B, IDH2, IFNG, IGF1,
IGFBP5, IL20RA, IL2RB, IRF1, IRF6, ITGB1BP1, ITK, KHK, KLK10, KLK11, KLK13, KLK6, KLK7, KLK8, KRT23, LCN2, LCP2, LDB2, LHFPL6, LMO4, LRIG1, LRRC17, MATN2, MCM7, MEF2C,
MGAM, MME, MMP12, MMP3, MNAT1, MPO, MSMO1, MT1HL1, MTHFD1, MUC16, MYB, MYH11, MYLK, NDRG2, NEK2, NHERF1, NPTX1, NR2F1, NR2F2, NUP85, OAT, OGN, OLFM4, PAH, PALMD,
PDGFRA, PDZRN3, PEMT, PFKFB3, PHLDA1, PI3, PIK3IP1, PIP4K2A, PLSCR1, POLE2, PPOX, PPP2R3C, PPP3CB, PRDX4, PRG2, PRIM1, PRKCH, PROS1, PRUNE2, PTN, PTPRN2, PUF60, RAB15, RARRES1, RCAN1,
RELN, RFC3, RGS1, RHOB, RIDA, RNF167, S100A12, S100A7, S100A9, S100P, SATB2, SCD, SERPINA1, SERPINB4, SGPL1, SH3BP4, SLC27A2, SLC37A4, SLC39A14, SLC4A1, SLC7A1, SMS, SNAP25, SNCA, SOX9,
SPARCL1, SQLE, STEAP1, SYT1, TCN1, TMEM106B, TMEM97, TNFRSF21, TRIB2, TYRP1, UBE2C, UBQLN2, VCAM1, VCL, VNN1, VSNL1, VTCN1, VWF, WT1, XCL1, XPO7

Down-regulated or lower (244):
COL4A3, GRAMD4, PDGFC, WSB1, GCG, SFTPD, CACNA2D2, RABAC1, SIK1, ZDHHC11, PTTG1IP, TRAPPC3, SLC4A4, MAOA, DNM1L, NVL, MMP7, SLC6A15, ZNF586, CCDC68, CDH1, UGT2B17, LDOC1, GOLGA8H, TPD52L1,
TAGLN2, BPHL, CCDC88A, PRAME, COX7A2, CA4, SCGB1A1, COL4A5, CASD1, FGD6, HAUS3, ZKSCAN7, C4BPA, MCAM, PLK2, RET, ATP1A2, CTSE, AKR1C2, COL4A2, DHRS2, HSPA8, DDX3Y, ID1, EZR,
RHOBTB3, PLEKHM1, SFTPA2, SFTPC, MKNK2, RNF128, TENM1, PRDX2, IGFBP3, ALPK3, TLN1, OPN3, SFTPB, TXNIP, VAMP8, RCBTB2, TUBB2B, TENT5A, FOLR1, NPTX2, CFTR, TGFBI, ABCC3, FNBP1, FTH1,
SLC75A1, HSPB8, HES1, KRT7, IFI44L, CD1E, MS4A1, EFNA1, AQP8, CRABP1, BST2, USP3, RBM34, AHCYL2, IFI6, PRPF4, APLP2, RCAN2, ZBED2, CDK19, PNMA8A, COL9A3, HGSNAT, ITGB6, TP53I3,
SPRY4, SELENOW, CLIC3, LMO3, ADAM10, FN1, DEGS1, TRAF3IP2, IL11RA, POSTN, MEOX2, MSRB2, FBN2, OXA1L, OGDH, SHC1, ABCG1, ADAMTS1, ATP8A2, TSPAN13, CDKN2A, SPINT2, ZNF43, COL4A6, MAGED1,
CADM1, TLK2, NOTCH1, ADM, TLR4, FOXF2, MYO1E, SLC39A8, NAIP, PCOLCE2, OBSL1, STUB1, PLAAT3, NKX2-1, PIK3C2B, SLC20A1, LPCAT1, ADARB1, TXNRD1, MPZL2, NDNF, MYO6, LAMB3, POLR2L, FEZ1,
SOWAHC, POLR2I, RSRP1, ASS1, FLRT3, MFAP5, CD55, CA12, CGA, SLC16A4, SPATA20, GNAS, MLLT11, MYL6, PIGG, RNH1, KRT18, SPIB, CCDC92, MAP9, SRC, MX2, CALR, ITGA3, AKR1C3,
ELOB, DSE, OSBPL10, IL13RA2, CD40, LAMA4, SMYD3, PYCARD, MUC5B, ID3, S100A2, SH3BGRL3, MALL, FCER2, AKAP8L, ADA, MXRA5, BSG, SOSTDC1, SEL1L3, RPS4Y1, F13A1, AMIGO2, CTSZ, BMP5,
TNNC1, EYA1, DSP, INAVA, CREB1, PAPSS2, E2F2, DMBT1, MS4A12, GNA15, LIMCH1, B4GALT1, METRN, TMPRSS3, ITPRID2, HS3ST1, TMEM41B, ODAM, PPFIBP2, SFN, DAPK1, ARHGAP44, KDM6A, DHDDS, SLC34A2,
HOOK2, KRT8, TNIP1, ANXA4, GSTT1, MFAP2, SNRPD2, MET, MTRR, RAC2, ABCA3, PIEZO2, ZNF331, G6PD, EDN3, GALNT2, TGFBR2, HPGD, PPARG
